Organism: Rattus norvegicus
Source: Enrichr library DrugMatrix
Set type: genes differentially expressed in rat or human cells and tissues after a compound
Resource: https://ntp.niehs.nih.gov/drugmatrix/

Up-regulated or higher (304):
Ppp3ca, Pgm1, Atp5po, Ucp3, Cmss1, Herpud1, LOC120101643, Mrpl41, Gc, Ndufs6, Cebpd, Eif2s1, Pdp1, Phlda3, Tpd52l1, Klf9, Smad5, Ube2b, Pts, Plcl2, Depp1, Ube2g1, Enc1, Pnrc1, Tns1,
Acadl, Mlycd, Napa, Vps51, Cmbl, Pccb, Cpt2, Ifngr1, Tgoln2, Cbr4, Ifit3, RT1-Da, Klf15, Gpha2, Smyd2, Sorbs1, Osbpl9, Urod, Tmem65, Pde4dip, Acadvl, Ca14, Fam53a, Card19, Got2,
Tcea3, Hectd1, Zfp36, Ldhb, Etfb, Slc25a20, Cox6a2, Mtus1, Atosa, Ybx3, H1f0, Atp5mc2, Nek7, Pcna, Decr1, Mybpc2, Scn1b, Irf2bpl, Maf1, Npm1, Myl11, Hadh, Nol3, Uckl1, Apoo,
Mss51, Pfkm, Mgp, Sptbn1, Hp, Ctsd, Pdk2, Tfb2m, Wbp1l, Rab11b, Thbs4, Gnpat, Lrpprc, Pnpla2, Oas1k, Crot, Prdx2, Cep85, Alb, Atp5f1a, Tmt1a, Ikzf5, Glul, Klhdc3, Cyp4b1,
Ndufs2, Sult1a1, Ndufa10l1, Slc25a25, Agl, Fth1, Nedd4, Psmb7, Selenow, Cdadc1, Nit2, Clk4, Hspa8, Isoc2b, Abtb1, Vegfa, Apoe, Tle5, Cdv3l1, Qki, Spsb1, Rpl6, Pdk4, Idh3g, Dnajb6,
Cd36, Acat1, Ctsh, Nudt7, Rmnd5a, Phkg1, Ctsl, Ppp1r3c, Ltap1, Cp, Slain2, Psma5, Nr0b2, Atg101, Psmc5, Lmod2, Cavin3, Mylk2, Vamp5, Atp5pb, Churc1, Ramp2, Tmem82, Prkar2a, Dgat2,
Slc2a4, Fdft1, Mcee, Plpp7, Aldh6a1, Il15, Tcp11l2, Arrdc2, Ppp1cb, Bag6, Klhl41, Ypel3, Psmd2, Cib2, Suclg1, RGD1561181, Plcg1, Dcxr, Emc3, Acaa2, Mrps23, Slc25a33, Ankrd9, Selenbp1, Use1,
Pdlim3, Ugp2, Chchd3, Tnks2, Eif4ebp1, Mpz, Resf1, Poglut3, Stmp1, Scnm1, Slc38a2, Lias, Vdac2, Psme4, Coq10a, Plekhf1, Rangrf, Cox5a, Cpt1b, Pgap6, Cox8b, Obscn, Nomo1, Kcnt1, Coq3,
Chac1, Sar1b, Ampd1, Sesn1, Acsl1, Ccn2, Tor1aip1, Apoa1, Usp2, Fkbp5, Zfp541, Auh, Rpl29, Lamp1, Ptp4a3, Oxa1l, Ece1, Hbp1, Sertad1, Tnni2, Csde1, Atp5mf, Cs, Cpd, Tln2,
Mybpc1, Ddit4l, Pcca, Gmpr, Gpihbp1, Araf, Psma6, Rack1, Trim63, Sparcl1, Dgcr6, Tmem252, Rps17, Tsc22d1, Cyp1a1, Ndufs7, Rpl23, Myf6, Fmc1, Net1, Lrg1, Gstp1, Fh, Dcn, Cisd1,
Ca3, Slc12a2, St3gal6, Pik3ip1, Crat, Slc25a3, Plaat3, Plec, Tspan8, Nrbp2, Usp18, Acsl4, Txnip, Cox7b, Gja1, Rnf139, Rere, Nnt, Med25, Cops4, Serpina3c, Asb8, Per1, Abra, Rrp7a,
Pfkfb1, Pxmp2, Adamtsl4, Myl3, Clpx, Acadm, Txlnb, Rpp14, Ybx1, Sdhb, Hadhb, Eci3, Fabp1, Echs1, Tob2, Kmt2b, Pmpca, Gpcpd1, Acads, Golga4, Ndufaf8, Mrpl9, Tsc22d3, Creg1, Irf7,
Lgalsl, Psmd11, Retreg1, Ivd

Down-regulated or lower (295):
Hmgn3 Lrrfip1 Mrps30 Snw1 Igfbp5 Dnpep Rpl39 Map2k1 Marcks Pecr Sparc Pcbp1 Tppp3 Banf1 Trim72 Dot1l Atp5f1c S100a16 Arid2 Hcfc1r1 Tjap1 Mrps18b Rpsa Psma2 Ccng1
Flna Klc1 Dynll1 Snx3 Rraga Cav3 Dlgap4 Arf4 Tmem38a Trim35 Cdh13 Cxcl12 Tsc2 Eif5 Tsc22d4 Tnfrsf12a Guk1 Mpc1 Pgam1 Ciao2b Nexn Apln Rnf7 Casq1 Atp5mc1
Rnf122 Cav1 Lamtor2 Anxa5 Gars1 Mybph Cycs Atp5f1d Eif4a1 Tigar S100a4 Calm2 Chordc1 Ctbp1 Slc37a4 Rbm8a Smap2 Emc10 Dus1l C13h1orf115 Actn3 Micos10 Col14a1 Psma4 Anxa1
Ccdc47 Dlat Col5a3 Cfl1 Fem1b Ywhah Glod5 Scoc Eef1g Nap1l4 Fermt2 Tagln2 Rpl10 Ran Rnasek Ola1 Akr1a1 Rps6 Sdhd Ntmt1 Rbbp7 Cxxc5 Col4a1 Pithd1 Cstb
Myot Mrfap1 Col6a1 Akt2 Sh3bgr Wdr1 Pacsin3 Gask1b Bckdk Xirp1 Tpm1 Eif4e2 Tnfaip1 Col5a1 Atp1b3 Mrpl42 Serbp1 Rhot1 Tceal9 Xpo1 Hsbp1 LOC685548 Babam2 Fhl1 Fos
Psma1 Serf2 RGD1563521 Mfap5 Uso1 Cacna2d1 Mgat3 Ssr2 Uqcrh Retsat Src Rarres2 Smarcd3 Ndufa5 Rpl10a Nf1 Uqcc2 Tsen34 Tuba1b Bag3 Acta2 Kmt5a Rrad Hrc Nrep
Itgb1bp2 Dhrs7c Htra3 Myadm Tubb4b Podxl Dusp8 Hspb8 Rhoc Dffa Fam98a Akt1 S100a1 Samm50 Hspb6 Sypl1 Ap1s2 Tagln Mbd3 Col6a3 Cox18 Uba2 Gnb1 Eef2 Dyrk2
Rab5if Akr1b1 Trir Prxl2b Mrpl17 Sox18 Zmat2 Vwf Pgk1 Nid2 Ywhag Pcolce Myadml2 Tomm22 Spop Snrpb Tacr1 Bmal1 Rtl8a Cavin1 Dctn5 Hbs1l Atp6v1a Tspan12 Dennd5a
Bckdhb Txn1 Itga7 Arl6ip5 Tpm2 Ltbp4 Rps11 Calm3 Mrps7 Phb2 Tmem11 Gadd45gip1 Nlgn2 Sh2b1 Sike1 Lsm5 Btbd1 Lgals1 Ahdc1 Tceal8 Zfp36l1 Uqcrc2 Strip1 Hspe1 Ankrd10
Hnrnpk Slc25a4 Tfrc Tardbp Stmn1 Sncg Copa Timm10 Psme2 Gspt1 Hmga2 Postn Adora3 Stbd1 Ndufb5 Vash2 Wdr83os Hspa5 Stac3 Thap3 Mapk6 Cdc50a Ehd2 Ppp2cb Trak1
Popdc2 Gpc1 Cdc42 Hacd1 Cryab Rbis Hmgn1 Ldb3 Sub1 Atp5mc3 Col1a1 Usp5 Fitm1 Mrps35 Cdkn1c Bzw1 Ldhal1 Eln LOC690109 Camk2b Lmcd1 Pfdn1 Rnpep Anp32e Ndufb8
Stat3 Armcx3 Selenof Cltc Dusp7 Hopx G0s2 Tubb5 Hhatl Trappc13 Rab11fip5 Ppp3r1 Vdac3 LOC100125365 Dync1i2 Bin1 Slc16a3 Ldha Sdcbp Tpm4

Gene set: Fluvastatin-94 mg/kg in Corn Oil-Rat-Skeletal muscle-3d
